# LJP009 HEPG2 24H-BX-795-10

Organism: Homo sapiens
Source: Enrichr library LINCS L1000 Chem Pert
Set type: genes differentially expressed after treatment with a drug or compound
Resource: https://clue.io/

Up-regulated or higher (81):
- ADAM9 (ADAM metallopeptidase domain 9)
- ACTN1 (actinin alpha 1)
- PDLIM5 (PDZ and LIM domain 5)
- IL32 (interleukin 32)
- TGM2 (transglutaminase 2)
- NRP1 (neuropilin 1)
- ALOX5AP (arachidonate 5-lipoxygenase activating protein)
- TNFSF10 (TNF superfamily member 10)
- FN1 (fibronectin 1)
- CTSL (cathepsin L)
- MMP7 (matrix metallopeptidase 7)
- MT1M (metallothionein 1M)
- TXNRD1 (thioredoxin reductase 1)
- INPP1 (inositol polyphosphate-1-phosphatase)
- JAG1 (jagged canonical Notch ligand 1)
- MAST4 (microtubule associated serine/threonine kinase family member 4)
- TNFRSF21 (TNF receptor superfamily member 21)
- COL4A5 (collagen type IV alpha 5 chain)
- DAB2 (DAB adaptor protein 2)
- PTGS1 (prostaglandin-endoperoxide synthase 1)
- THBS1 (thrombospondin 1)
- STAB1 (stabilin 1)
- NOS3 (nitric oxide synthase 3)
- USH1C (USH1 protein network component harmonin)
- CEACAM1 (CEA cell adhesion molecule 1)
- ETS2 (ETS proto-oncogene 2, transcription factor)
- INSM1 (INSM transcriptional repressor 1)
- CEMIP2 (cell migration inducing hyaluronidase 2)
- ICAM1 (intercellular adhesion molecule 1)
- HTATIP2 (HIV-1 Tat interactive protein 2)
- NEDD9 (neural precursor cell expressed, developmentally down-regulated 9)
- CXCL13 (C-X-C motif chemokine ligand 13)
- PHLDA2 (pleckstrin homology like domain family A member 2)
- TCIM (transcriptional and immune response regulator)
- FOLR1 (folate receptor alpha)
- LAPTM5 (lysosomal protein transmembrane 5)
- DNAJC12 (DnaJ heat shock protein family (Hsp40) member C12)
- AREG (amphiregulin)
- OPTN (optineurin)
- RGCC (regulator of cell cycle)
- SLC7A11 (solute carrier family 7 member 11)
- CXCL10 (C-X-C motif chemokine ligand 10)
- NRIP1 (nuclear receptor interacting protein 1)
- LIMCH1 (LIM and calponin homology domains 1)
- LRP10 (LDL receptor related protein 10)
- AKAP12 (A-kinase anchoring protein 12)
- CD9 (CD9 molecule)
- MVP (major vault protein)
- ARL6IP5 (ARF like GTPase 6 interacting protein 5)
- MGST3 (microsomal glutathione S-transferase 3)
- ELF3 (E74 like ETS transcription factor 3)
- LAMB1 (laminin subunit beta 1)
- ASNS (asparagine synthetase (glutamine-hydrolyzing))
- SRGN (serglycin)
- GPX2 (glutathione peroxidase 2)
- BDKRB2 (bradykinin receptor B2)
- CD163 (CD163 molecule)
- MAP1B (microtubule associated protein 1B)
- ITGB5 (integrin subunit beta 5)
- ITGAV (integrin subunit alpha V)
- CAMK2N1 (calcium/calmodulin dependent protein kinase II inhibitor 1)
- TNFAIP3 (TNF alpha induced protein 3)
- IL6ST (interleukin 6 cytokine family signal transducer)
- SEL1L3 (SEL1L family member 3)
- AGTR1 (angiotensin II receptor type 1)
- BIRC3 (baculoviral IAP repeat containing 3)
- RFK (riboflavin kinase)
- CHGB (chromogranin B)
- RGS10 (regulator of G protein signaling 10)
- DUSP6 (dual specificity phosphatase 6)
- GLRX (glutaredoxin)
- NEBL (nebulette)
- FHL2 (four and a half LIM domains 2)
- CCL5 (C-C motif chemokine ligand 5)
- GPRC5A (G protein-coupled receptor class C group 5 member A)
- CDKN1A (cyclin dependent kinase inhibitor 1A)
- AHCYL1 (adenosylhomocysteinase like 1)
- RNASE1 (ribonuclease A family member 1, pancreatic)
- CDH17 (cadherin 17)
- ZBTB38 (zinc finger and BTB domain containing 38)
- FAM13A (family with sequence similarity 13 member A)

Down-regulated or lower (94):
AFP APOB ARL6IP1 ASF1B ASPM ATAD2 BIRC5 BUB1 CALR CCNA2 CD99 CDC20 CDC25A CDC6 CDCA3 CDK1 CDKN3 CEBPA CENPA CENPF CEP55 CITED2 COL1A2 CSTA DHRS2
DLGAP5 DMD ESPL1 FAM111A FEN1 GALNT3 GINS1 GINS2 GREB1 H2AX HMGB2 HMMR IDI1 KIF14 KIF15 KIF18B KIF20A KIF5C KPNA2 LOC100505650 LTF MAP4K4 MCAM MCM10 MCM3
MCM5 MELK MPO MPZL2 MSH6 NEAT1 NEK2 NUSAP1 ODC1 OIP5 P3H2 PBK PLK1 POLE2 PRC1 PRKD3 PTPRZ1 RAD23B RFC5 RRM2 S100A10 S100A7 SCAND1 SCD SERPINA1
SKP2 SLC6A14 SORL1 SQLE TMEM158 TMSB15A TNC TNNT1 TOP2A TTN TUBB4B UBE2C UBE2S UCP2 USP1 WNT5A XIST YKT6 ZWINT
